Organism: Homo sapiens
Source: Harmonizome dataset CM4AI KOLF21J CRISPRi Gene Perturbation Atlas
Set type: gene perturbation
Association: gene-gene perturbation associations by differential expression of gene A following perturbation of gene B
Measurement: gene expression by RNA-seq

Increased expression (245):
SPOCK2 UMOD PDZD9 PERM1 MUC5B LYVE1 OLIG1 FOLR2 TNFSF13 C19orf67 TBX18 RASA4B CCNB3 NR1H4 SLC5A9 SCN2B IGFL4 OR8A1 TRIM17 UGT1A1 PKP1 HGD SHCBP1L GPR26 LARP6
MMP20 FAM216B ATOH8 ZAP70 ASGR2 SPX LVRN SLC22A6 ANKK1 CRIP1 UMODL1 ZNF208 UBE2U GCKR CYP4F12 TPSD1 BSX LRRC10B LCN15 SMIM5 NWD2 FOLR1 COXFA4L2 TMOD4 GPR35
RHCG ELOVL2 ANO3 GPR37L1 OR51M1 SMTNL1 ROPN1 SQOR CCDC9B RAB6D LY6S SPMIP3 MDFIC2 C20orf204 H3C3 MAJIN PPP1R2C CATSPERZ DNAI7 LRRC71 OR10AG1 ANXA13 CALCA CLIP4 MBD5
OAS1 LIPC ATP13A5 DNMT3L SLC22A14 CATSPER3 RSPH14 GOLGA6L26 BLNK VCX3B PGA5 RBM44 SBSN CCR3 TMEM179 CCDC121 C6orf118 COL7A1 PFKFB1 GLT1D1 NGB CHIT1 ANKRD53 LRRC36 HTR1B
HSF4 IP6K3 ATP10B OR13A1 SLC38A3 LPAR5 CSF1R NUTM2D OR13G1 SAMD5 MUC7 ANKRD20A1 HOXD3 TNR CD53 MAB21L2 CEBPE KLF4 CYS1 EDN3 SERPINA6 OR56A3 KCNN4 AKR1B15 APOBEC3H
CHI3L2 CHRM4 GPRC5A SLX1A RAB7B CHRDL2 C5orf46 ICAM4 TMEM255A CD226 SLC36A2 PITX3 MSMB GSDMA WFDC13 FXYD3 ISL1 ETV3L KCNK15 SLC35F2 RERGL RHAG TMEM86A GLIPR1 HPGDS
CYP4B1 BCAS1 PIK3R6 THEM5 ST18 ADRA1A TTC36 PLET1 UQCR10 OAF SLA PHKA1 ZNF230 ASMT AAK1 SCARF1 TP73 GTF2IRD1 TRRAP TMEM265 RBM45 IMPA1 TADA1 AGK SUPT16H
BBLN NDUFB2 VWCE BHMT BOD1L1 DNAJC15 RASD2 RAB11FIP1 DNLZ FAM135A TMTC4 LAPTM4B PURB TXNRD3 PRR16 SNED1 SOX2 TLE1 ATP5F1D RPS9 DLEC1 FOXL2NB MPZL2 BRINP3 PRSS27
SLITRK3 PHACTR2 IFNGR1 GRIN3B FNDC5 STK32B PIGT DPCD C6orf141 OSGIN2 RPH3A SNAP25 BTBD6 AKT1S1 NDUFA10 SMARCD2 KDELR3 FAM20C TMEM266 KRTCAP3 STARD3 PI4KA NFYA ITIH5 RPS14
WDR37 PANK2 SUCLG2 IQCJ LRRC42 GPSM2 RELL2 RBM42 LDLR OMA1 SUMO1 LETM2 CHTOP NUP37 ADCK5 USP2 ZNF462 ZNF548 NAA80 RAB3IL1

Decreased expression (139):
NCOR2, IQUB, SLCO1B1, ADAMTS15, PODXL, SMIM47, C5, IL15RA, OSTM1, NEURL1, SRRM5, TP53BP2, TM6SF1, ZNF837, CEACAM19, C1orf53, CD19, APOH, KRT17, BTLA, SLC10A4, FRMPD2, THEM6, RRAD, TRIM73,
SNTN, PPEF1, LILRB3, IFI16, GRM6, CARD14, CCDC154, SIX3, CFAP99, C1orf202, MYH7B, SMIM31, CLDN18, ABCB1, P2RX2, CER1, BAIAP3, SBK2, TIGD3, CLEC4C, NR1I3, OR2A14, CCDC184, PCDHA6, H3C6,
PTCHD4, VDAC3, SETDB1, RHOQ, GCNT7, FIBCD1, LPAR6, FBXO28, NTAN1, COL8A2, ABCF2, KCNE3, CDC42EP5, WIPF2, AGGF1, ASCC1, WASHC4, UNC13D, ZNF701, PRODH, AGBL1, ZSCAN26, CCDC126, TBC1D19, SYNPO2L,
CIAO3, ANGPT1, GPBP1L1, SELENOM, NEU1, FAM117A, SUGCT, CASP8, CYCS, GIT1, TMEM269, INPP5J, IGF2BP1, AJUBA, H2AC12, SYT7, ZNF778, FLRT1, FOXRED1, ZNF391, CTDSP2, MYBPC1, GLRX5, ACOXL, SNX10,
FAHD2B, NR4A1, TMEM81, SLC24A3, MRPS10, UBXN2B, SMURF2, ARL2BP, SGPL1, PLCL1, HSCB, MOGS, RAP1B, ABHD6, GPAT4, RRAS2, AK2, CDIP1, ST6GALNAC5, WIPF1, PTP4A3, CASP2, SERPINF1, OSBP, SHD,
FUZ, ICA1L, UPK3BL1, PCNX1, DRG2, MDN1, CEP85, SEPTIN4, TAFA1, C22orf15, MORN4, SNX14, RBM18, HSPA4L

Gene list: FOXL2
forkhead box L2. This gene encodes a forkhead transcription factor. The protein contains a fork-head DNA-binding domain and may play a role in ovarian development and function. Mutations in this gene are a cause of blepharophimosis syndrome and premature ovarian failure 3. [provided by RefSeq, Jun 2009] (NCBI Entrez Gene Database, 668)
